# CRCGN014_HEPG2_24H:L17

Organism: Homo sapiens
Source: Harmonizome dataset Carcinogenome Chemical Perturbation Carcinogenicity Signatures
Set type: small molecule perturbation
Association: gene-small molecule perturbation associations by differential expression of gene following small molecule perturbation
Measurement: gene expression by L1000 assay

1-phenylazo-2-naphthol 40.0 um perturbation at 24 h in HEPG2 (Carcinogenome)

Increased expression (98):
HMOX1, ABHD4, TXNRD1, CIAO3, ABCB6, RAP1GAP, CBR1, PNKP, FOSL1, CDPF1, KEAP1, CGRRF1, MLLT11, UBQLN2, NANOS3, MAP7, ABCC5, PSMB10, GPC1, TATDN2, UGDH, SQSTM1, SQOR, ZFP36, GNAI1,
PTK2, NR1H2, VAT1, PPARG, ANO10, MNAT1, DNTTIP2, TBPL1, GSTZ1, NPDC1, INPP1, P4HTM, DYNLT3, ADRB2, SRC, RFNG, KLHL21, BZW2, MVP, NUCB2, PLCB3, DYRK3, POLD4, ADO, EMC3,
STX4, TRAK2, TPRA1, ALAS1, ANO1, E2F2, PRKCH, GCLM, FAH, LOC122526780, PORCN, EIF2B2, OSGIN1, CCDC92, PELO, FPGS, NQO2, TMEM50A, UNKL, HCFC1R1, DHRS7, RRS1, FTSJ1, TRPV4, ALDH3A1,
YPEL5, TIAM1, HSD17B11, PROCR, TRIM16, RCBTB1, GLRX, LMF1, ABL1, GABARAPL1, ADRA2C, TSC1, CYP4F11, RIPPLY2-CYB5R4, CDK18, C2CD2, BLMH, UGT1A10, NMUR1, BAD, CCP110, S1PR4, LPAR2

Decreased expression (103):
- TCTN1 (tectonic family member 1)
- ISOC1 (isochorismatase domain containing 1)
- IARS2 (isoleucyl-tRNA synthetase 2, mitochondrial)
- TLR4 (toll like receptor 4)
- MELK (maternal embryonic leucine zipper kinase)
- HMGA2 (high mobility group AT-hook 2)
- RPS4Y1 (ribosomal protein S4 Y-linked 1)
- PECR (peroxisomal trans-2-enoyl-CoA reductase)
- FDFT1 (farnesyl-diphosphate farnesyltransferase 1)
- HMGCS1 (3-hydroxy-3-methylglutaryl-CoA synthase 1)
- CDK1 (cyclin dependent kinase 1)
- ALDOC (aldolase, fructose-bisphosphate C)
- PCCB (propionyl-CoA carboxylase subunit beta)
- CCNA2 (cyclin A2)
- PLK1 (polo like kinase 1)
- ACAA1 (acetyl-CoA acyltransferase 1)
- CTSL (cathepsin L)
- B4GAT1 (beta-1,4-glucuronyltransferase 1)
- PLEKHJ1 (pleckstrin homology domain containing J1)
- MYBL2 (MYB proto-oncogene like 2)
- CDC20 (cell division cycle 20)
- TOP2A (DNA topoisomerase II alpha)
- PUF60 (poly(U) binding splicing factor 60)
- SOAT2 (sterol O-acyltransferase 2)
- DSG2 (desmoglein 2)
- HAT1 (histone acetyltransferase 1)
- GOLT1B (golgi transport 1B)
- TCERG1 (transcription elongation regulator 1)
- TMEM97 (transmembrane protein 97)
- UBE2C (ubiquitin conjugating enzyme E2 C)
- AURKB (aurora kinase B)
- C5 (complement C5)
- POLE2 (DNA polymerase epsilon 2, accessory subunit)
- LSM6 (LSM6 homolog, U6 small nuclear RNA and mRNA degradation associated)
- LDHD (lactate dehydrogenase D)
- PSRC1 (proline and serine rich coiled-coil 1)
- HMGCR (3-hydroxy-3-methylglutaryl-CoA reductase)
- ERBB2 (erb-b2 receptor tyrosine kinase 2)
- STMN1 (stathmin 1)
- EPB41L2 (erythrocyte membrane protein band 4.1 like 2)
- HERPUD1 (homocysteine inducible ER protein with ubiquitin like domain 1)
- YKT6 (YKT6 vesicular SNARE protein)
- DDX3Y (DEAD-box helicase 3 Y-linked)
- ENOPH1 (enolase-phosphatase 1)
- POLR1A (RNA polymerase I subunit A)
- RPS5 (ribosomal protein S5)
- ZW10 (zw10 kinetochore protein)
- PARP2 (poly(ADP-ribose) polymerase 2)
- ICAM3 (intercellular adhesion molecule 3)
- PGAM4 (phosphoglycerate mutase family member 4)
- DNMT1 (DNA methyltransferase 1)
- NUP85 (nucleoporin 85)
- INTS3 (integrator complex subunit 3)
- YME1L1 (YME1 like 1 ATPase)
- GLDC (glycine decarboxylase)
- USP1 (ubiquitin specific peptidase 1)
- BIRC5 (baculoviral IAP repeat containing 5)
- PEG10 (paternally expressed 10)
- FGFR4 (fibroblast growth factor receptor 4)
- S100A4 (S100 calcium binding protein A4)
- IER3 (immediate early response 3)
- ASF1B (anti-silencing function 1B histone chaperone)
- NEIL3 (nei like DNA glycosylase 3)
- SAA4 (serum amyloid A4, constitutive)
- KIF15 (kinesin family member 15)
- CCNB2 (cyclin B2)
- POLD2 (DNA polymerase delta 2, accessory subunit)
- GLOD4 (glyoxalase domain containing 4)
- FBXO5 (F-box protein 5)
- PROS1 (protein S)
- AVPR1B (arginine vasopressin receptor 1B)
- TARBP1 (tRNA guanosine 2 -O-methyltransferase TARBP1)
- TRIB3 (tribbles pseudokinase 3)
- GALE (UDP-galactose-4-epimerase)
- SCRIB (scribble planar cell polarity protein)
- PSMG1 (proteasome assembly chaperone 1)
- EGR3 (early growth response 3)
- RFC2 (replication factor C subunit 2)
- SLC25A13 (solute carrier family 25 member 13)
- ITIH2 (inter-alpha-trypsin inhibitor heavy chain 2)
- CEBPA (CCAAT enhancer binding protein alpha)
- KIF4A (kinesin family member 4A)
- SMC4 (structural maintenance of chromosomes 4)
- MSMO1 (methylsterol monooxygenase 1)
- AMBP (alpha-1-microglobulin/bikunin precursor)
- FGA (fibrinogen alpha chain)
- COL3A1 (collagen type III alpha 1 chain)
- CPED1 (cadherin like and PC-esterase domain containing 1)
- KCNN2 (potassium calcium-activated channel subfamily N member 2)
- UBE2NL (ubiquitin conjugating enzyme E2 N like (gene/pseudogene))
- COL1A2 (collagen type I alpha 2 chain)
- SQLE (squalene epoxidase)
- TGFBR1 (transforming growth factor beta receptor 1)
- FGL1 (fibrinogen like 1)
- TYR (tyrosinase)
- ICAM1 (intercellular adhesion molecule 1)
- NAV3 (neuron navigator 3)
- APOH (apolipoprotein H)
- PGM1 (phosphoglucomutase 1)
- TSPAN31 (tetraspanin 31)
- SHCBP1 (SHC binding and spindle associated 1)
- SPTAN1 (spectrin alpha, non-erythrocytic 1)
- TLE4 (TLE family member 4, transcriptional corepressor)
